Set: BRD-K55722623_-666_A375_6.0_h_10.0_um
Species: Homo sapiens
Database: Harmonizome dataset LINCS L1000 CMAP Signatures of Differentially Expressed Genes for Small Molecules
Set type: small molecule perturbation
Association: gene-small molecule associations by differential expression of gene following small molecule perturbation
Measurement: gene expression by L1000 assay

Increased expression (55):
1060P11.3, AKR1C1, AKR1C2, ATF3, BAG3, BNIP3, BTG2, CDKN1A, CHI3L1, CHI3L2, COL9A2, DCN, DEGS1, DLK1, DNAJB1, DNAJB4, EIF1, FOSB, FOXG1, GADD45A, GCLC, GLUL, GPNMB, HMOX1, HSPA6,
HSPH1, IER5, JUN, KDM3A, MAFB, MAN1A1, MAOA, MAOB, MEF2C, MMP1, MMP7, MT1M, NEAT1, NUPR1, OPN3, PEG3, PIR, PMAIP1, PPP1R15A, RCBTB2, SERPINF1, SH3BP5, SLC2A3, SOCS2, SOD2,
ST13, THBS2, TXNRD1, WSB1, ZFP36

Decreased expression (30):
- ALCAM (activated leukocyte cell adhesion molecule)
- ALDH1A3 (aldehyde dehydrogenase 1 family member A3)
- AREG (amphiregulin)
- CCN2 (cellular communication network factor 2)
- CCNA2 (cyclin A2)
- CCND1 (cyclin D1)
- CCNF (cyclin F)
- CD24 (CD24 molecule)
- CXCL14 (C-X-C motif chemokine ligand 14)
- CYB561 (cytochrome b561)
- DKK1 (dickkopf Wnt signaling pathway inhibitor 1)
- DUSP6 (dual specificity phosphatase 6)
- EBP (EBP cholestenol delta-isomerase)
- HPGD (15-hydroxyprostaglandin dehydrogenase)
- IGFBP4 (insulin like growth factor binding protein 4)
- LGALS3BP (galectin 3 binding protein)
- MCUR1 (mitochondrial calcium uniporter regulator 1)
- PDZK1 (PDZ domain containing 1)
- PKIG (cAMP-dependent protein kinase inhibitor gamma)
- PLK1 (polo like kinase 1)
- PRSS23 (serine protease 23)
- RPL36 (ribosomal protein L36)
- RPN2 (ribophorin II)
- RRS1 (regulator of ribosome synthesis 1)
- SRC (SRC proto-oncogene, non-receptor tyrosine kinase)
- THBS1 (thrombospondin 1)
- TIMM9 (translocase of inner mitochondrial membrane 9)
- TM4SF1 (transmembrane 4 L six family member 1)
- TXNL4A (thioredoxin like 4A)
- XPO7 (exportin 7)
